ampicillin-6307
Homo sapiens, Harmonizome dataset CMAP Signatures of Differentially Expressed Genes for Small Molecules

Set type: small molecule perturbation
Association: gene-small molecule associations by differential expression of gene following small molecule perturbation
Measurement: gene expression by microarray

Increased expression (97):
CRMP1 BUB1 VWA5A SSX3 HOXB2 ARMCX2 SH2D3A PLAG1 ZFP30 VHL NF2 CST1 TNFRSF11B CD58 IRAK4 RIBC2 OR12D2 CACNA2D1 ADAMTS13 MS4A6A TAB1 OLFML2B N4BP1 CLUHP3 NFKBIB
ARHGEF2 TMSB15A LIN7B CALD1 CFLAR KCTD13 PICALM MUL1 PRR4 FRS3 EED SCN8A PLIN2 GTF2A1 LEF1 TBX5 ST6GALNAC4 DNAL4 IL1R1 ASPHD1 OVGP1 PPARD SSH3 ARHGEF1 QTGAL
GPLD1 CCDC186 ITGB4 CYP4A11 GABRR2 AHSP FOXG1 EFNA3 SLC23A2 LMTK1 PTK7 IDS OBSL1 DPY19L1P1 ATG10 BLTP1 ACSL5 PLCH1 GPR17 KRT8P12 RIMS2 CALCR TAF1 RAB31 EGFR
ETNK2 SLC12A4 DRD2 APAF1 LDAH SIX2 CCDC88A RPRM ARTN AP1S1 COL7A1 AP4E1 BAX FXYD2 IGL DSTYK RANGAP1 ARHGAP33 KAZALD1 NAB2 LOC81691 RALGDS

Decreased expression (97):
ACIN1, ANOS1, APPL1, ARID3B, ARRB2, ATAD5, BEX1, BGLAP, BIK, C1RL, CALCOCO1, CBR4, CCDC85C, CCNJ, CDADC1, CDKN2AIP, CEP97, CIAO3, COG4, DENND4A, DHX38, DYNC2H1, EHD3, EMSY, FBXO46,
FLCN, FURIN, GABPA, GAL3ST4, GAREM1, GLCE, GMIP, GNG7, GPR3, HOXA2, IFT54, IL1RAP, IPPK, JCAD, KIAA0513, KLHL12, LDAF1, LHX6, LNPEP, LOC100286895, LOC202181, LSR, LYPD1, MAP3K20, MCRS1,
MED15, MFSD12, MICAL1, MUC7, MYL5, NLRX1, NUDT13, PALMD, PC, PCSK7, PLCD1, POLA2, PPL, PPP6R3, RAB8B, RHBDF2, RNF31, SCRN3, SETMAR, SIX1, SLC2A10, SLC38A12, STEEP1, SYNPO, SYTL2,
TCTN1, TDRD7, TINF2, TMEM156, TMEM242, TNFSF12, TNRC6B, TPRA1, TRIM16, TUBA3C, UNC119, USB1, WASF1, YJU2, ZC3H12A, ZNF177, ZNF214, ZNF253, ZNF254, ZNF430, ZNF442, ZNF84
